Gene set: CPC011 PC3 24H-BRD-K37798499-10.0
Species: Homo sapiens
Database: Enrichr library LINCS L1000 Chem Pert
Set type: genes differentially expressed after treatment with a drug or compound
Resource: https://clue.io/

Up-regulated or higher (28):
- NRG1 (neuregulin 1)
- CCHCR1 (coiled-coil alpha-helical rod protein 1)
- CMAS (cytidine monophosphate N-acetylneuraminic acid synthetase)
- NR3C1 (nuclear receptor subfamily 3 group C member 1)
- ADH5 (alcohol dehydrogenase 5 (class III), chi polypeptide)
- BRD3OS (BRD3 opposite strand)
- CRY2 (cryptochrome circadian regulator 2)
- BMP15 (bone morphogenetic protein 15)
- ATP2A3 (ATPase sarcoplasmic/endoplasmic reticulum Ca2+ transporting 3)
- IGFBP1 (insulin like growth factor binding protein 1)
- EPRS1 (glutamyl-prolyl-tRNA synthetase 1)
- NOS3 (nitric oxide synthase 3)
- DPT (dermatopontin)
- PPP1R17 (protein phosphatase 1 regulatory subunit 17)
- ALDH3A2 (aldehyde dehydrogenase 3 family member A2)
- C2CD5 (C2 calcium dependent domain containing 5)
- CNOT1 (CCR4-NOT transcription complex subunit 1)
- APOE (apolipoprotein E)
- ZSCAN32 (zinc finger and SCAN domain containing 32)
- NOP14-AS1 (NOP14 antisense RNA 1)
- CYP2W1 (cytochrome P450 family 2 subfamily W member 1)
- CEP164 (centrosomal protein 164)
- PRDX3 (peroxiredoxin 3)
- HEXB (hexosaminidase subunit beta)
- CNPPD1 (cyclin Pas1/PHO80 domain containing 1)
- RGS5 (regulator of G protein signaling 5)
- MRM1 (mitochondrial rRNA methyltransferase 1)
- DR1 (down-regulator of transcription 1)

Down-regulated or lower (30):
ACAA2 ACTB ADAM17 ALDH7A1 ARHGAP25 BAD BET1 C2 C2CD2 CCDC30 CD55 CD84 CDKN2A COL11A2 COPZ1 DAXX DCAF6 ELAVL1 GABRR2 H2BC4 HSPH1 ILK INPP5B MELK OXCT1
P4HA2 PHGDH RUVBL1 VIPAS39 ZC2HC1C
